# DSTYK

Organism: Homo sapiens
Source: CM4AI KOLF21J CRISPRi Gene Perturbation Atlas, Harmonizome

Up-regulated genes (234):
AMBP, IRX3, PLS3, SLC7A9, ARHGAP15, CMTM2, SPATA31H1, PDE6C, MTTP, IMPACT, LHX1, RPA3, FUT5, INKA1, SLCO2B1, ATP6V1G1, RHOV, SLC6A13, ITGA1, TGM2, GTF2H2, SLC17A1, ARGFX, TMPRSS4, MUC6,
GSTT2, PLEKHN1, STOML2, RSPH10B, TCEA3, KIF19, FMR1NB, SERPINA11, OR6A2, C8orf48, CARD9, OR8D4, TNNI1, GPX4, PTGS2, DRD2, APBB1IP, PENK, OR2AG2, PAX7, SMPD3, SP6, GPR151, ZNF484, TMEM31,
CDH5, EPB42, VWA7, LGALS1, CFAP45, SERPINB8, RIMS4, SPEF1, CERKL, SLC13A5, TSSK4, ARL1, C6orf118, CXCL14, OR2AT4, PSMB5, DDTL, SMOC1, ZNF396, CFAP47, CYSRT1, PGLYRP2, CLPSL2, CXCL2, DPH1,
CLEC4D, NR1I3, CD34, LTB, REXO5, ZNF688, ARHGEF33, MYZAP, WFDC6, FIMP1, CLEC18C, SPHKAP, PCDHB4, ARHGAP20, SLC36A3, PITX3, SST, ELF4, PTPN18, CDKN1B, RFPL2, CLEC4C, TOPAZ1, PHYHIPL, RAB11FIP4,
AGBL1, B3GNT6, ZFP36, MS4A4A, ZP1, SLC38A10, CCDC174, CLEC20A, CD86, CHP2, SCAP, GBX1, C11orf16, LYPD5, MYL7, APLNR, LOC112694756, GPR17, XKR3, F13B, ALOXE3, PTPN22, FGL1, WEE2, ABCB11,
TMEM176B, PITX2, FOSB, ACOT12, CFAP141, LRRC8A, LCP2, PGAP3, TMC7, NLRP14, NIPA1, CLDN9, ANKRD61, GABRG1, CX3CR1, C2CD4C, GOLGA1, SFN, WSB1, NDST3, LRRC66, MRPS10, SH2D7, APOD, GARIN1A,
CCNP, SBSN, TEX46, CPB2, PNLIPRP1, YARS2, OR2AJ1, DNAJB9, ZPLD1, PCDH19, COL10A1, KASH5, LAMP3, WNT4, HGD, SLA2, SPAAR, MANBAL, YJEFN3, CSPG4, SNX2, FAM124B, PRSS21, THBS1, SLC7A1,
ZMYND12, MRPL1, FRAT1, ABHD1, F10, CYP3A43, NUCLEOLIN, PLXNB3, GTF3C3, VWC2L, TSKS, TMPRSS7, TRIM62, ATOH8, GH2, TMEM233, ABCA9, CIMAP1B, CNTF, NEK11, CSTL1, LEKR1, INCA1, GPD1, ZNF324B,
ACTL8, KCNMB1, PROZ, CCNL2, HERPUD1, MFN1, EMCN, MBD3L3, INHBE, FGF6, FAM240C, UCP3, KCNT1, LRRC3, DRICH1, CMA1, PARD6B, AIPL1, DDX3X, TERB1, LRRC26, OR2A14, NLRP5, IL17B, PPARG,
ZNF534, C8orf74, FOLR1, CHTF8, S1PR1, HCFC1R1, NR1D1, RAG2, G0S2
